Organism: Homo sapiens
Source: Enrichr library LINCS L1000 Chem Pert
Set type: genes differentially expressed after treatment with a drug or compound
Resource: https://clue.io/

Up-regulated or higher (85):
ACOX3 ADRA1A AQP1 ARL6IP4 ATP1A1 ATXN10 BNIP3 CA5BP1 CACNA1D CAT CBX3 CCDC81 CCND2 CD4 CD93 CDK4 CDKN2A CEP104 CLN8 CNTNAP2 CRELD2 CTDP1 DBI DCN DDB1
DDX28 DDX4 DKK3 DNAAF2 DUSP3 DYRK1B EI24 ERBB3 FAM53C FBLN2 FBXO24 FBXW10B GAPDH GMCL1 GPR137 GYS1 H2BC4 INTS3 IPO7 IRF5 ITCH ITGB5 KERA KIF18B KIF20A
KLHL26 LAMA2 LIMCH1 LMO4 LOC220594 LSM14A MYL9 NR0B1 NR0B2 NR4A2 ODR4 P4HA2 P4HTM PKLR PMS2P5 PPP2R5B PPP2R5C PTK2B PTMA RAD50 SFI1 SFN SIGLEC8 SLC30A3 SMC1A
SPICE1 STUB1 SZRD1 TAF1A TGM2 TMEM97 TNFAIP8 VCAM1 XPNPEP1 ZNF132

Down-regulated or lower (125):
EMP1, BCAP29, CASQ2, FBXL6, DUSP22, ZDHHC6, FAM53B, GGA1, NPFFR1, DTX2, HLA-DRB6, ANK2, TMEM258, HESX1, SPP1, C19orf53, KIT, CENPS, ID4, CHL1, IGF2R, EEF1D, NRTN, CIAPIN1, ABL1,
CASP2, C22orf31, EHMT1, CYP1A1, IL17RC, ADH5, AK2, PMM2, CAPN10, DICER1, GHR, PLS1, ERG, AKAP1, CYP2W1, CHRNG, STXBP2, SRC, APEH, CEP43, CORO1A, OXSM, SKP1, ANKRD12, CAPN9,
CRYZ, EPRS1, AKAP10, HNF4A, DPYSL4, FIS1, GLOD4, RRP8, CD63, CASKIN2, GRN, TOP2A, NUP133, CD52, CDK8, AP3D1, TCF4, FAS, GALNT6, FAM135A, CLN3, PAK4, AFF1, ATXN7L1, CD81,
EML3, HFE, ACSBG1, MNAT1, SMARCD2, H2BC8, CENPC, ASAP3, MOG, RPP38, TERF1, CSNK2A1, COPZ2, CCL5, NRSN2, CSTF1, POLG2, DCC, TADA3, JMJD7, GALE, IFRD2, GRID2, CRYGA, ADI1,
IL6ST, ARPP19, DNAJC22, CLASP2, CYLD, PECR, CANT1, NRIP1, GALNT10, CASP1, ATP7A, ANGEL2, CLDN18, HSD17B12, EP300, FASTKD2, RADX, HDLBP, FOXG1, NR4A3, DIO3, EIF3M, LINC03124, VIPAS39, TIMCC

Set: CPC018 ASC 24H-cymarin-10.0
